MCF7 RALTITREXED 1ΜM 24H
Homo sapiens, Enrichr library Sciplex Drug Perturbation Signatures 2025

Set type: genes differentially expressed after treatment with a drug or compound
Resource: https://jaspar.elixir.no/

Up-regulated or higher (499):
ABAT, ABCA12, ABCC3, ABHD12, ABHD3, ABTB2, ACADVL, ACER2, ACER3, ACTG1, ACTN1, ACYP2, ADGRG6, ADGRV1, AFF1, AFF4, AHCYL1, AKAP13, AKAP9, AMZ1, ANK3, ANKRD11, ANKRD13D, ANXA2, AP1S3,
AP2A1, AP2S1, AP4E1, APMAP, APOD, APPBP2, ARHGAP12, ARID3A, ARL15, ARPC2, ASAP1, ASCC3, ASH1L, ASPH, ATMIN, ATOSA, ATP2A3, ATP5F1E, ATP6V0D1, ATP6V1G1, ATXN7, B2M, BAIAP2L1, BCAS1, BCL2L1,
BCL9L, BIRC6, BMP7, BPTF, BRCA2, BRD2, BRD4, BRIP1, BRWD1, BTBD7, BTRC, CALM1, CALR, CAMK1D, CAMSAP2, CANX, CAPN1, CAPN8, CBX5, CCSER2, CD151, CDC42BPB, CDC42SE1, CDPF1, CEP128,
CHCHD2, CHD8, CHD9, CHPF, CKAP4, CLDN7, CLSTN1, CLTB, CLTC, CLU, CMBL, CNST, COBLL1, COPB1, COX6B1, COX6C, COX8A, CPE, CROT, CSE1L, CSNK1G1, CST3, CTNND2, CYB5B, DAD1,
DCAF5, DDB2, DDX24, DENR, DFFA, DHRS7B, DHX32, DIP2A, DIP2B, DLG1, DLGAP4, DNAJC22, DRAM1, DSPP, DST, DTNA, DYNC1H1, DYNC1LI2, E2F7, EEF1A2, EID1, EIF1, EIF2AK2, EIF2AK3, EIF3A,
EIF3E, EIF4G1, ELL2, EML2, ENSA, EPPK1, ERC1, ETFA, EXOC6B, EYA2, F11R, FAM13B, FANCI, FBXL18, FBXL5, FBXO11, FBXW8, FDPS, FDXR, FGF12, FLNA, FNBP4, FNDC3B, FOSL1, FOXA1,
FOXO1, FOXP1, FUT8, FXYD3, GAPDH, GAPVD1, GAREM1, GATAD2A, GDF15, GFPT1, GNAI2, GNAS, GOLGA2, GOLGB1, GPD2, GPR137C, GPRC5A, GRAMD1A, GRB2, GSE1, HACD2, HECTD4, HELZ, HELZ2, HIPK2,
HLA-E, HLCS, HOMER1, HP1BP3, HRNR, HS6ST3, HSDL2, HSP90AA1, HSPB1, IARS1, IER3, IFI27, IFI6, IFITM3, IGF2R, INPP4B, IQANK1, IQGAP1, IRAK1, ISG20L2, ITGA3, JAK1, KCNK6, KDELR1, KIAA1217,
KIF5B, KMT2A, KPNA6, KRIT1, KRT18, KRT80, KRT81, KTN1, LAMC1, LAPTM4B, LCOR, LIMK2, LITAF, LMNA, LOC112694756, LPP, LRP10, LRPAP1, LURAP1L, LY6E, MACC1, MAGI3, MAN1A2, MAP4K5, MAP7,
MAPK1IP1L, MARK3, MAVS, MBD5, MBNL2, MCC, MDGA2, MDM2, MED13, MEF2A, MFGE8, MICALL2, MLEC, MLXIP, MMAB, MON2, MORF4L2, MRPL41, MRTFA, MTCH2, MTDH, MUSK, MXD4, MYADM, MYCBP2,
MYH10, MYH14, MYL6, MYO10, MYO1D, MYO1E, MYO5A, NAA50, NACC2, NBPF14, NBPF19, NCAPG2, NCKAP1, NCOA3, NDUFAB1, NDUFAF6, NECAB1, NEO1, NFAT5, NFATC2, NFATC3, NHS, NIBAN2, NIPAL1, NIPAL2,
NIPBL, NONO, NOTCH2, NPNT, NSD1, NSMCE2, NUFIP2, NVL, ORAI2, OSBPL8, OSBPL9, PABPC1, PACS1, PANK3, PARP14, PAWR, PCED1B, PCSK6, PDIA3, PDIA4, PDXK, PEBP1, PERP, PGPEP1, PHACTR2,
PHLDA2, PHLDA3, PHTF1, PITRM1, PKM, PLEKHA5, PLIN3, PLOD3, PMEPA1, POLH, POTEF, PPDPF, PPM1D, PPM1E, PPP1R12A, PPP1R13B, PPP1R15B, PRDM4, PREX1, PRICKLE2, PRKAR2A, PRKCA, PRKCH, PRKD1, PRKD2,
PROC, PRRC2C, PRSS8, PRXL2A, PSMA3, PSMB4, PSMD2, PSME4, PTK2, PTPN1, PTPN11, PTPN12, PTPRK, PXDN, RAB10, RAB1A, RAB22A, RAB31, RAD51C, RALGAPB, RAPH1, RBBP6, RBFOX2, RBMS1, REPS1,
REV3L, REXO2, RFX7, RHOD, RIC1, RIGI, RMDN1, RNF115, RNF213, RNF223, RPL12, RPL15, RPL4, RPL6, RPS16, RPS17, RPS21, RPS24, RPS6, RPS6KB1, RPS8, RRBP1, RRM2B, S100A10, S100A11,
S100A13, S100A14, SCAMP2, SCAPER, SCARB2, SECISBP2L, SEMA3B, SEMA4B, SEPTIN9, SERPINA3, SESN2, SET, SETD3, SETX, SEZ6L2, SFMBT2, SFXN5, SHC4, SIN3A, SIPA1L1, SIPA1L2, SIPA1L3, SLC25A16, SLC25A24, SLC31A1,
SLC35F6, SLC9A1, SMAD3, SMAD5, SMC6, SMIM14, SNTB2, SOS2, SPATS2, SPATS2L, SPDEF, SPECC1, SPIRE1, SPTSSB, SRGAP1, SRRM2, SSH2, STAT1, STAT3, STK24, STOM, STX16, STXBP5, SUCO, SULT2B1,
SUPT3H, SUSD6, SYNE2, SYTL2, TAF7, TANC2, TAPBP, TASOR2, TAX1BP1, TBC1D16, TCF12, TFDP2, TFF1, TLK2, TLN1, TMEM245, TMOD3, TMSB10, TMSB4X, TMX4, TNFRSF12A, TNIK, TNPO2, TOB1, TOM1L2,
TOP1, TP53INP1, TPI1, TRIM33, TRIM56, TRIP11, TRIP4, TRRAP, TTC3, TTPAL, TUBA1A, TUBA1B, TUBB4B, TUBGCP2, TUG1, TUT7, UBAP2, UBE4A, UBL4A, UBR3, UBR5, UBXN4, UNC13D, UNK, USP15,
USP32, USP34, VAMP8, VCP, VMP1, VPS72, WASHC4, WDR20, WNK1, XIAP, XPC, XRN1, YWHAB, ZCCHC7, ZFAND3, ZHX1, ZHX3, ZKSCAN1, ZMAT3, ZNF106, ZNF217, ZNF518A, ZNF800, ZSWIM6

Down-regulated or lower (499):
EPHA4, KITLG, BTF3L4, TCEA1, GFRA1, WWC3, FLNB, CCDC47, CCDC170, IRS1, RPS18, BCAS4, CCNY, TMEM164, HM13, CAMK2N1, FKBP4, PIK3R1, SLC6A14, NCAPD2, SLC25A30, NHP2, TRPS1, BCAS3, RARS2,
INO80, KDELR2, PGLS, MALRD1, INSR, TGFB2, PARD3B, COL4A5, PRKCE, RPL7A, SLC38A1, EEF2, ENAH, PSPC1, TPM4, IGF1R, EPS15L1, SECISBP2, RPS27A, MIDEAS, PPP2R3C, CCDC88C, MTMR4, MZF1, SAFB,
ENO1, DYRK1A, NR2F2, RBBP4, GREB1, PKP4, NUP205, RPL19, LYPD6, SCD, WWC2, SF3B3, HDLBP, TXN2, NCAM2, PCNX1, MFSD8, VTI1A, BAZ2B, TRIM37, EPHA6, GMDS, STC2, THADA, ARID4B,
NHERF1, RPS6KA5, FRYL, RREB1, RABEP1, SLC24A3, TBC1D5, CTNNA3, ATRNL1, CNKSR3, GNA12, PTRH2, CHEK1, PIGL, CHD6, DLC1, SH3GLB2, CUX1, CRYBG1, MAST4, GNGT1, EIF2B3, ZBTB4, NRIP1, DAG1,
SETD5, TARBP1, ARID4A, ESYT1, MIS18BP1, PLXDC2, NALF1, PTMA, DDX46, NPDC1, CYP20A1, KSR2, EAPP, KANSL2, COP1, MAML3, PTPRJ, TOM1L1, R3HDM2, BMPR2, UBE2D2, ATP1A4, ESR1, EXT1, RICTOR,
AREG, QSER1, NRF1, KCNK5, AHI1, NSD2, PRKG1, UBE2R2, PPM1L, SMARCA4, ATP5MC2, UGDH, SDK1, JARID2, TPBG, RPL7, ZFHX3, SLTM, TMED8, SLC25A29, SNX5, RNASE12, SND1, CDK5RAP2, MYB,
SFPQ, CHLSN, FAM120A, CLIC4, HNRNPA1, OSBPL10, H1-10, TMEM64, ELOVL6, KDM6A, PHF14, KRT19, H4C8, CASK, VGLL4, CAV1, NADK, TENM3, ATG5, DHX15, SCAF8, FARS2, H2AC6, GOLPH3L, ZDHHC17,
SKA2, QTMAN, PDZRN3, WDR33, PLK1, BLTP3B, PTBP2, FAM193B, BCL2, AGAP1, PUS7, LGALS12, RACK1, SPINT2, NRP1, MTMR3, SEC23IP, LRPPRC, TRIM24, TBL1X, SHISA9, GATAD2B, RNF130, JMJD1C, ARMH4,
DCAF1, SPPL3, RPS29, NCOA2, RPLP1, SIAH2, PRKDC, CNOT2, SLC39A6, HS3ST3A1, KCTD3, NRCAM, KIAA0319L, UBL3, RRP12, RMND1, FBXL17, ELOVL1, GLRA3, KDM2B, KIF23, CXXC5, PCNX4, HS6ST1, MCM6,
EIF4B, TTC28, SULF2, ADAMTS19, RPLP0, PGCKA1, ULK1, G3BP1, GPC6, POLR2A, VOPP1, SLC11A2, MCM3AP, MECP2, IRX3, NUP160, RPS25, GATA3, GLG1, DCDC2, MGAT5, RFX3, DNAJB6, CDK6, SMYD3,
CRADD, UQCRC1, BOLA1, SEC11A, SENP6, MPP2, RABGAP1L, MECOM, DCPH1, MACF1, IQCE, DIDO1, CDH18, STARD13, DPP8, MYOF, HDAC2, THBS1, SMARCC2, PRAG1, TBC1D9, SPIDR, MARCHF7, EHMT1, ZNRF1,
CREBBP, RASGRP1, PTPRG, NCOA5, AZIN1, CMSS1, LYRM4, FZR1, SLC35E1, TPM3, ARID2, D2HGDH, ZNF703, DNAJC1, AMFR, NOLC1, LRP1B, RPS14, WWP1, PCBP2, ERBB4, UBE2B, DOP1B, RPL31, DARS2,
TRERF1, H1-0, RAP1A, CGN, RPS3, RASSF8, PIK3CB, RNASE3, H2AJ, PLCB1, ELOVL2, LARGE1, MTA3, H4C3, ATAD2, MDN1, ECE1, CAMKMT, EZR, DDAH1, RPL37, RGS6, SEMA3C, STT3B, LDLRAD4,
PGR, ALG3, ZZZ3, FANCC, POLR1A, ATXN1, SACK1B, NASP, CENPF, HIP1, ELP2, MEIS1, NFIB, TPD52L1, ELAPOR1, WBP4, DSTN, ST8SIA4, CTPS2, GABPB1, ZNF710, ERBB3, KAT6B, NXNL2, EVL,
NT5C3A, WWOX, AGR2, ZC3H13, TOP2A, MTHFD1L, CTBP2, PIGU, VPS28, IFT88, TLE1, QRICH1, DENND4A, DNMBP, PAFAH1B1, ERGIC2, SYT1, HOMER2, HNRNPA2B1, SUMF1, SPTBN1, KIF13A, RERG, MAP3K3, HIVEP3,
LRIG1, RNF168, RAI1, GLYR1, SLC1A5, TOP6BL, TMEM267, UBTF, GNAQ, ARL3, APOLD1, METTL2A, MYBL1, EARS2, TET2, HNRNPA3, TCF7L2, PARD6B, PI4KA, MAP3K1, MSI2, NLN, TBL1XR1, HNRNPD, TMEM44,
ITPRID2, COMMD10, TATDN1, NUCKS1, LGR4, TSC22D1, SOS1, HECTD1, SFXN2, NPAS3, MKI67, NCKAP5, IRS2, ETF1, NSD3, ITPK1, TNRC18, TRIM27, ARHGAP24, NAALADL2, TMBIM6, TMCC1, SLC44A1, YWHAZ, SUCLG2,
BFAR, RPL23, ABCC5, PRR11, HMGB1, PRKCSH, MPP7, TMPRSS4, NRG3, SGCG, CUL3, IFT140, CTSD, DIAPH2, ARL6IP1, SCUBE2, KMT2C, DTNB, SGMS1, FREM2, PBX3, THSD4, ZNRF3, YWHAE, PLEKHA7,
EMP2, CA12, ZNF516, AOPEP, PTGES3, H2BC8, MPG, ATG10, ACACA, ARID1A, BICRAL, SREBF2, FBP1, GSPT1, SLC25A2, UVRAG, YY1, ANAPC5, ADCY1, SBNO1, ANKFY1, DPH6, SVIL, SERPINA2, CEP350,
TMEM192, IMMP2L, FBXO33, RPS12, AHSA1, FOXO3, PATJ, RTN3, RPL30, PCCA, ZMYND8, RNF41, ATP2C2, ITFG2, ZC3H14, HNRNPF, ISOC1, PCLO, CNOT10, CUL5, OSGIN2, SMC3, DSCAM, GRHL2
